TMEM123
Homo sapiens, CM4AI KOLF21J CRISPRi Gene Perturbation Atlas, Harmonizome

Up-regulated genes (187):
ABCC11 ACOT1 ADIPOQ ADRB1 ADRB3 ADRM1 AKNAD1 AKR1C2 AMDHD1 AMPD1 ANGPTL5 ANKRD53 ANKS4B AQP3 AQP7 ASCL2 ATP13A4 BMI1 C11orf87 C1orf146 C1QTNF9B CALHM1 CARD9 CARM1 CCN6
CD8A CD8B CDKN2B CES4A CFHR4 CHRFAM7A CHRNA6 CIROZ CLCA1 COQ6 CST1 CXCL16 DBR1 DGAT2L6 DIRAS3 DMP1 DPPA3 DUOX2 DUSP29 DUXB DYNAP EDN1 EMX2 EPHB3 ERICH6B
EVPL EXTL1 FABP7 FAM107A FAM153A FEM1A FGF19 FGR FOXD1 FRAT2 GABRB1 GAPDHS GDA GMNC GNA13 GNLY GPHB5 GRIFIN GRP GYPC H3-7 HTD2 HUS1B IL32 ISL1
ISLR2 ITGAL JDP2 JSRP1 KCNJ9 LAPTM5 LILRA6 LOC124903233 LRIT3 LRRC24 LRRC71 LVRN MEIKIN MINAR2 MKRN2 MNX1 MUC13 MYBPHL MYH7B MYOC NLRP9 NOS2 NR5A1 NYAP2 OR2T8
OR56A3 OR6A2 OR8J1 OR9A2 OTOF OXGR1 PANO1 PAWR PCDH8 PDZD9 PEAK1 PF4V1 PFN2 PGA3 PIK3R6 PLA2G4D PLAAT4 PLAUR PLGLB1 PLVAP PNLIPRP1 POM121L2 PPP1R27 PRDM16 PRH2
PRRT2 PRTN3 PSEN1 PSG3 PTPN13 PTPRH PURA RBM10 RCHY1 RDH10 RHOJ RILP RLBP1 RPLP2 RPS12 RPS24 RPS6KA6 RSPH6A SAT1 SEC23IP SEPTIN12 SERPIND1 SGCA SH2D6 SHLD3
SIDT2 SIGLEC9 SIX3 SLAIN1 SLC22A9 SLC46A3 SPDYE2B SPG21 SPHK1 SPMIP11 SUN3 TBC1D28 TDRD3 TEX19 THRSP TLR3 TMCO2 TMIGD2 TMPRSS12 TNFRSF18 TPPP TPSD1 TSGA10 TSPAN32 TTC22
TTC36 TUSC2 TYR UTS2 VSIR VXN WDR87 WEE2 ZDHHC11 ZIC4 ZNF593OS ZNF622
